# CPC013 PC3 24H-BRD-K69852452-10.0

Organism: Homo sapiens
Source: Enrichr library LINCS L1000 Chem Pert
Set type: genes differentially expressed after treatment with a drug or compound
Resource: https://clue.io/

Up-regulated or higher (59):
- ARHGAP19 (Rho GTPase activating protein 19)
- CDK12 (cyclin dependent kinase 12)
- EDA (ectodysplasin A)
- HIGD2A (HIG1 hypoxia inducible domain family member 2A)
- HIGD1B (HIG1 hypoxia inducible domain family member 1B)
- ACAN (aggrecan)
- CDC45 (cell division cycle 45)
- HMGA2 (high mobility group AT-hook 2)
- PLS1 (plastin 1)
- SMC1A (structural maintenance of chromosomes 1A)
- HEMK1 (HemK methyltransferase 1, mitochondrial release factors N(5)-glutamine)
- FLNA (filamin A)
- CEP72 (centrosomal protein 72)
- APOE (apolipoprotein E)
- CD40 (CD40 molecule)
- SORBS3 (sorbin and SH3 domain containing 3)
- HSD17B11 (hydroxysteroid 17-beta dehydrogenase 11)
- SYNGR3 (synaptogyrin 3)
- CASP1 (caspase 1)
- GYS1 (glycogen synthase 1)
- EIF2B3 (eukaryotic translation initiation factor 2B subunit gamma)
- SLC27A3 (solute carrier family 27 member 3)
- CRBN (cereblon)
- KIF2C (kinesin family member 2C)
- ZC3H7B (zinc finger CCCH-type containing 7B)
- PKP3 (plakophilin 3)
- TBXA2R (thromboxane A2 receptor)
- DCTD (dCMP deaminase)
- UBE2C (ubiquitin conjugating enzyme E2 C)
- ADRA2A (adrenoceptor alpha 2A)
- NOTCH1 (notch receptor 1)
- ARHGAP28 (Rho GTPase activating protein 28)
- HACL2 (2-hydroxyacyl-CoA lyase 2)
- CCDC25 (coiled-coil domain containing 25)
- ACO2 (aconitase 2)
- FLT1 (fms related receptor tyrosine kinase 1)
- SPACA9 (sperm acrosome associated 9)
- DCAF11 (DDB1 and CUL4 associated factor 11)
- ANKMY1 (ankyrin repeat and MYND domain containing 1)
- DDX18 (DEAD-box helicase 18)
- DPM2 (dolichyl-phosphate mannosyltransferase subunit 2, regulatory)
- ADRA2B (adrenoceptor alpha 2B)
- NR0B2 (nuclear receptor subfamily 0 group B member 2)
- AMZ2 (archaelysin family metallopeptidase 2)
- APEH (acylaminoacyl-peptide hydrolase)
- AP1S1 (adaptor related protein complex 1 subunit sigma 1)
- SIRT3 (sirtuin 3)
- CORO1A (coronin 1A)
- TBC1D1 (TBC1 domain family member 1)
- TRAPPC3 (trafficking protein particle complex subunit 3)
- CCKAR (cholecystokinin A receptor)
- PAX4 (paired box 4)
- PTK2B (protein tyrosine kinase 2 beta)
- ERAP1 (endoplasmic reticulum aminopeptidase 1)
- RHOV (ras homolog family member V)
- ERG (ETS transcription factor ERG)
- ASB4 (ankyrin repeat and SOCS box containing 4)
- PLCE1 (phospholipase C epsilon 1)
- LAP3 (leucine aminopeptidase 3)

Down-regulated or lower (48):
ZDHHC6, DYNLL1, ALDH9A1, GPR161, CD86, CENPA, ELAVL1, DEGS1, KEAP1, NUP133, CLEC1B, GFI1B, C2CD2, FGF18, ACOX1, CDC16, MAPKAPK2, ESRRA, AKT1, HAMP, HROB, ARHGEF40, OXCT1, BBS4, CIC,
ACOT7, NALF2, GZMK, NENF, ZC2HC1C, TFDP1, ZSCAN2, CNTNAP1, GMIP, MPP3, BHLHE40, CDKL5, ASB1, GPATCH3, MYL9, CLEC2B, CD47, P4HA2, RPN1, GPRASP3, ZSCAN18, HAUS7, ALDOA
